Organism: Homo sapiens
Source: Enrichr library SysMyo Muscle Gene Sets
Set type: genes differentially expressed in disease samples or models against controls
Resource: http://sys-myo.rhcloud.com/

Up-regulated or higher (20):
- ANKRD33B (ankyrin repeat domain 33B)
- BTG2 (BTG anti-proliferation factor 2)
- CDAN1 (codanin 1)
- CITED2 (Cbp/p300 interacting transactivator with ED-rich tail 2)
- CTSC (cathepsin C)
- GPR62 (G protein-coupled receptor 62)
- JUN (Jun proto-oncogene, AP-1 transcription factor subunit)
- KRABD4 (KRAB domain containing 4)
- KRTAP19-3 (keratin associated protein 19-3)
- ODAD1 (outer dynein arm docking complex subunit 1)
- ORC6 (origin recognition complex subunit 6)
- PHKG1 (phosphorylase kinase catalytic subunit gamma 1)
- PIGH (phosphatidylinositol glycan anchor biosynthesis class H)
- PROSER2-AS1 (PROSER2 antisense RNA 1)
- RP11-262H14.3
- YPEL3 (yippee like 3)
- ZFYVE1 (zinc finger FYVE-type containing 1)
- ZNF416 (zinc finger protein 416)
- ZNF571 (zinc finger protein 571)
- ZNF619 (zinc finger protein 619)

Set: MGS603 Human old quad 1h ischaemia ischemic preconditioning v 1h ischaemia GSE21164
Study: GSE21164
